Gene set: LJP009 A549 24H-SYK-inhibitor-10
Species: Homo sapiens
Database: Enrichr library LINCS L1000 Chem Pert
Set type: genes differentially expressed after treatment with a drug or compound
Resource: https://clue.io/

Up-regulated or higher (17):
- CDC42EP3 (CDC42 effector protein 3)
- CDK5R1 (cyclin dependent kinase 5 regulatory subunit 1)
- FGF9 (fibroblast growth factor 9)
- GREM1 (gremlin 1, DAN family BMP antagonist)
- HEBP1 (heme binding protein 1)
- INPP1 (inositol polyphosphate-1-phosphatase)
- KCTD12 (potassium channel tetramerization domain containing 12)
- LGALS4 (galectin 4)
- LRIG1 (leucine rich repeats and immunoglobulin like domains 1)
- MEIS1 (Meis homeobox 1)
- OBSL1 (obscurin like cytoskeletal adaptor 1)
- PPL (periplakin)
- PTGIS (prostaglandin I2 synthase)
- RSL1D1 (ribosomal L1 domain containing 1)
- TRIB2 (tribbles pseudokinase 2)
- TSC22D3 (TSC22 domain family member 3)
- TSPAN4 (tetraspanin 4)

Down-regulated or lower (43):
TUBB4B CDH2 APOD AMD1 AKR1C3 STAT1 CHMP4A CTSB SLC16A4 IL13RA2 STMN1 DEFB1 ID4 LCN2 FGA LYZ AKAP12 JPT1 TFPI SALL1 HMGCS1 TRMT5 FKBP3 HBB TGFBI
CA12 GALC TUBA1A NIBAN1 NTS PRDX4 ANP32E LTBP1 TF NUSAP1 KCNJ16 HAVCR1 IGFBP1 RELN ID3 PCDH9 BNIP3L SLC27A2
